Organism: Homo sapiens
Source: Harmonizome dataset NIBR DRUG-seq U2OS MoA Box Gene Expression Profiles
Set type: drug perturbation
Association: gene-drug perturbation associations by differential expression of gene following drug perturbation
Measurement: gene expression by RNA-seq

Increased expression (10):
- BUD31 (BUD31 spliceosome associated protein)
- PPDPF (pancreatic progenitor cell differentiation and proliferation factor)
- ACTR1A (actin related protein 1A)
- CBX1 (chromobox 1)
- FBXW5 (F-box and WD repeat domain containing 5)
- GNA12 (G protein subunit alpha 12)
- SF3B6 (splicing factor 3b subunit 6)
- CST3 (cystatin C)
- NAA60 (N-alpha-acetyltransferase 60, NatF catalytic subunit)
- RPS5 (ribosomal protein S5)

Decreased expression (16):
- HNRNPDL (heterogeneous nuclear ribonucleoprotein D like)
- SNX5 (sorting nexin 5)
- APEX1 (apurinic/apyrimidinic endodeoxyribonuclease 1)
- JPT1 (Jupiter microtubule associated homolog 1)
- GTF2B (general transcription factor IIB)
- ACTR10 (actin related protein 10)
- KCNMB4 (potassium calcium-activated channel subfamily M regulatory beta subunit 4)
- TWNK (twinkle mtDNA helicase)
- FYTTD1 (forty-two-three domain containing 1)
- APH1B (aph-1B gamma-secretase subunit)
- BTBD3 (BTB domain containing 3)
- PTCD3 (pentatricopeptide repeat domain 3)
- GLI4 (GLI family zinc finger 4)
- PRPF40A (pre-mRNA processing factor 40A)
- YBX1 (Y-box binding protein 1)
- ZNF480 (zinc finger protein 480)

Set: AD-16-OE34_0.01uM
Dose=0.01uM, Octopamine (Novartis, 4581)
Link: https://pubchem.ncbi.nlm.nih.gov/compound/4581
